Organism: Homo sapiens
Source: Enrichr library LINCS L1000 Chem Pert
Set type: genes differentially expressed after treatment with a drug or compound
Resource: https://clue.io/

Up-regulated or higher (104):
FST HMOX1 DUSP1 SCGB2A2 ABCC5 TMEM158 GALNT6 CA12 IGKV1-5 EFHD1 JCHAIN PLK2 ATP2A3 MMP9 GJA1 NGRN CXCL3 FBP1 PTPN6 THY1 DUSP5 SCGB1D2 MX1 ACKR3 PEG3
C1orf115 C2CD2 BMP2 GRB10 CHN1 HSPA6 RARRES2 GSTM3 VTCN1 ZNF423 KRT19 MAPK13 RGCC CD14 IGFBP2 CHST15 ANO1 ADM PELI1 SCGB2A1 HLA-DQA1 ESR1 IGL PPBP CPE
IGKC MGLL ASS1 ANGPTL2 TSPAN4 CCN1 NCF2 TPSB2 RSAD2 MMP3 PIP CD93 ATF3 PROM1 TYMP TESK1 SELENOP BLNK LAMA3 CD24 TPBG CTSS EPB41L4B COL10A1 S100A9
DKK3 SELENBP1 MMP1 CRISP3 MZB1 TFF3 SQOR CAMP MMP12 SNX7 ACAT2 ZNF331 S100A8 PECAM1 STS STC1 HBB ADIRF IFI44 SCUBE2 FGFR2 RAB31 TBC1D9 PRR15L PRKAR2B
GLUL ANPEP LAMP3 HLA-DQB1

Down-regulated or lower (38):
CD44, NFIB, ATP2B4, PCNA, SATB1, NPY, FABP5, TSPAN8, TIMP1, SERPINE2, PRNP, TCF12, ZMYM2, CDK19, AMD1, TOP2B, TUBA1A, YBX3, TWF1, SCGB1A1, IRS2, HEATR1, GDF15, MLF1, RDH11,
JMJD1C, OSBPL8, ABCC4, NPC2, TMX4, CDH2, SCD, NRIP1, KIF5B, SRPX, MYBPC1, TMEM100, NEK7

Gene list: LJP005 A375 24H-withaferin-a-10
